TMEM88B_KD_GPL10558_471_human_cardiovascular progenitors cells differentiated from hES cells
Homo sapiens, Harmonizome dataset GEO Signatures of Differentially Expressed Genes for Gene Perturbations

Link: http://www.ncbi.nlm.nih.gov/geo/query/acc.cgi?acc=GPL10558
Set type: gene perturbation
Association: gene-gene associations by differential expression of gene A following perturbation of gene B
Measurement: gene expression by microarray

Increased expression (251):
AAR2, ACTN3, ADM, ADORA3, AFF3, ALKAL2, ALPL, ANKRD45, ANPEP, ARHGAP25, ASS1, ATP1A2, BCAR3, BCYRN1, BMP3, BST2, C1S, CA11, CARM1, CBLC, CBLN1, CCAR1, CCDC74A, CCND1, CD177,
CDH24, CEACAM21, CEACAM22P, CFC1B, CHP2, CHST9, CKB, CLCA4, CLDN11, COL13A1, COL20A1, COL23A1, COL28A1, COL4A1, COXFA4L2, CRABP1, CST1, CT45A3, CXCR4, CYP1B1, CYP26A1, DDHD1, DEFB1, DEFB103A, DLG5,
DLK1, DLL1, DMBX1, DMRTA1, EBF2, ECHDC3, ECM2, EEF1A2, EFEMP1, EFNB1, EGR1, ENO2, EOMES, EPCAM, ERVFRD-1, EVA1A, FAXC, FGG, FOXC1, FOXI2, FSHR, FZD2, FZD7, GALNT8, GJA1,
GNG13, GPR160, GRIN2D, GSTO2, HAND1, HAUS4, HCG26, HCN4, HHEX, HIF1AN, HSF5, HYAL1, ICOS, ID3, IER5, IFITM1, IGSF21, IL6, ITFG2, ITGA5, KCNK12, KCNMB4, KDR, KIF1A, KMT2C,
LAMC3, LANCL3, LEFTY2, LGALS1, LGALS3BP, LHFPL5, LINC00608, LOC284379, LOX, LRATD2, LRFN3, LRIG3, LRRC10B, LRRC52, LRRC57, MACROD1, MAD2L1, MAGEB4, MESP1, MFAP4, MIB2, MIR1296, MIR1299, MIR148A, MIR190A,
MIR299, MIR548F2, MIR597, MIR608, MIR617, MIR635, MOXD1, MRPL34, MRPS33, MS4A6E, MT1X, MTREX, MYO18B, MYOZ3, NET1, NHLH1, NKX2-2, NRF1, OGN, OLFML2A, OLFML3, OR10A2, OR4C6, OR52H1, OR5AR1,
OR8J1, OTX1, OTX2, OVOL2, OXT, PAPPA, PCDH10, PCDHB5, PCDHGA12, PDE6C, PDXDC2P, PHF21B, PHTF2, PKD1L2, PKDCC, PNPLA1, PPIL4, PPP2R5A, PRP4K, PTPDC1, PTPN22, RAB17, RABGEF1, RARRES2, RASGRP2,
RASL11B, REEP5, RGMA, RHOD, RIPOR2, RIPPLY1, RNY5, ROR2, RPS20, RRAS, RUSC1-AS1, S100PBP, SAMD3, SAMSN1, SAT1, SCARF2, SCGB2A2, SEC14L1P1, SEL1L3, SEMA5B, SERPINE2, SERPINH1, SHISA2, SHISA3, SI,
SIGLEC12, SIRPA, SLC10A4, SLC16A5, SLC16A6, SLC18B1, SLF1, SLURP1, SMIM24, SNAI2, SNORA12, SNORA30, SNORA80A, SNORD3A, SNORD3C, SNORD3D, SNX1, SOX15, SOX17, SP5, SPARC, STAP1, STMN2, TENT5B, TET2,
TFAP2D, TFPI, TMEM101, TMEM14EP, TMEM42, TMEM54, TMT1B, TNNT1, TNRC6A, TSPAN19, TTYH1, TUBB2A, TWIST1, UBXN7, VHRT, VWF, WFDC2, WRAP73, XAGE3, ZFP28, ZIC2, ZIC3, ZNF581, ZNF585B, ZNF625,
ZNF705D

Decreased expression (227):
VCAN, LEF1, STK32B, H19, SVEP1, MIR376A1, KRT39, DNAH2, CT45A1, SIRAL2, SLAMF6, ADIG, RHOBTB3, QRICH1, LRRN4, LRRC32, LYPD6B, CNKSR3, RGS4, RRP15, PBX3, MIR361, DDX60, NR0B1, DGKI,
MCUB, ABCA8, RGL1, MIR503HG, EMILIN2, RGS5, CALML3-AS1, PRICKLE1, PRXL2C, GLTP, SC5D, ATF7IP2, ACTA2, ELK4, NPY, LIX1, TMPRSS12, HSPH1, TFE3, TNFSF11, NRDC, SLC4A7, HS3ST6, SLC35F1, RBM20,
HMGCS1, RAB40AL, KLHDC8A, ALDH1A2, ZCCHC10, LYPLA2, POPDC2, BPNT1, STON1, CAP2, SMYD1, CAV3, NRP1, MEIS1, SLC30A3, GTPBP8, CDK6, FZD4, UNC13B, DOK4, ADGRA3, SF3B6, SYT4, GPR137B, LAMA1,
PANX2, NDFIP2, WNT5A, FIS1, CCDC3, CASP4, ABCA5, PXDNL, GDPD5, MLLT11, PGK2, CBX8, MAGEB3, SNCAIP, MRPL55, CD1C, ABITRAM, TUBB6, CTSG, GSTA2, MIR95, LONRF2, KIFAP3, ZSCAN1, BAGE3,
GNG11, KCNIP3, AIM2, RHOU, RAD17, PKP2, PTN, CABYR, PIP, FBF1, HBE1, CYB5D1, ARHGDIB, FRMD6, INPP5K, OLMALINC, NDUFB11, SYNPO2L, ETV3L, SH3RF2, ISL2, OR5C1, JAML, SASH3, CDKN2B-AS1,
MT2A, HEATR5A, BPNT2, TMEM88, COL22A1, KANK3, MNAT1, SHANK1, TNC, METTL2B, POLG2, RCN1, CEMIP2, CEP128, CYCS, MIR181C, MYT1L, FANCD2OS, PAQR8, SLC47A1, LONRF3, MYLK3, LCP1, COX20, MT1G,
SOX3, BAMBI, PGA5, SERAC1, ADAMTS14, ZNF140, PRLR, TREML2, RGS2, LIPN, IGFL2, SLC17A8, NAALAD2, CREG1, SLCO1A2, GGCT, SEC63, PRXL2A, CLDN18, SLC1A6, CACNA2D4, RGS7, MYH10, FNDC5, ENO3,
LMBR1L, IZUMO1, TRIM47, MEF2C, OBP2A, CBLN2, SPAG1, SIM2, OR1D2, DDX18, OR2H1, SCARNA6, SCG5, MMP11, GUCY1A1, LIME1, DPPA2P3, SPON1, CSRP2, HAND2, VIM, ALLC, OR5T2, HAPLN1, FRZB,
AGO4, LYPD6, TDRD3, TXNIP, CGNL1, NKX3-1, TRAF3IP3, CTRC, POLR1B, PYROXD1, MIR526A2, HOXB2, OR6C65, EPHA4, TMEM100, RFTN1, ITGAE, SPINT3, SNORD71, LIMA1, RYK, ACER1, PDGFRA, CACNA1D, RDH10,
PPP1R13B, CFL2
